Organism: Homo sapiens
Source: Enrichr library HDSigDB Human 2021
Set type: gene signatures collected for Huntington's disease research
Resource: https://www.hdinhd.org/

Genes (152):
LSAMP, CRLF3, NTM, MMD2, TTR, MFGE8, SPTBN1, XYLT1, S1PR1, PTPRZ1, PREX2, PLA2G7, ZEB1, LRMDA, EDA, CAMK2D, HDAC9, GRM3, NRXN1, DLG2, SPAG5, TRPM3, UGP2, CPE, SPARCL1,
PCDH7, GPM6B, NXN, PHKG1, TENM2, NWD1, DCLK1, ROBO2, MSI2, IGSF8, PLPP3, APOE, KIRREL3, SCD, PDE10A, PTPRD, SASH1, KCNMA1, SORBS1, GRIN2C, GRK3, ANK2, ATP5PO, PTN, ATP1B2,
ERBB4, CSMD1, PENK, DDHD1, B3GALT1, ARHGAP5, SCN4B, CLMN, ADAM23, FJX1, ATP1A2, SLC1A2, NCAM1, CADM1, TRPS1, GJA1, FARP1, FNBP1, CTNNA2, PHACTR1, AUTS2, PCP4, CPEB4, BCAN, RCAN2,
SLC4A4, CST3, RGS6, VEGFA, ROBO1, RGS20, CLU, KCNIP4, SYNE1, SGIP1, SFXN5, HIVEP3, FGF12, CKB, PHACTR3, RORB, ADGRB3, IL1RAPL1, PRDX6, NRXN3, NLGN1, PHF21A, TNFRSF19, FGF14, EFR3B,
MSMO1, PHLPP1, APPL2, NCKAP5, GPC5, LUZP2, ASIC2, MGAT5, MACF1, IL18, CDH19, WDR17, CSPG5, EDNRB, FGFR2, ARHGAP26, ADCY2, ZFHX3, SLCO1C1, MAGI2, QKI, GPR158, HTRA1, HSPA8, F3,
CD81, TRA2A, TIMP3, SPOCK3, TSPAN7, ST3GAL4, RTN1, IGFBP5, SGCD, GNAO1, ATP2B1, LRP1B, FAM13C, GPR37L1, MERTK, DTNA, ADCY5, PPP3CA, SGCZ, NTSR2, PCYT2, GLI3, GPHN, FRMD4A, PTPRT,
EPHB1, TTYH1

Gene set: Genes Changed In Astrocytes Of R6/2 Vs WT PMID32681824
Study: PMID:32681824
